# pindolol-2075

Organism: Homo sapiens
Source: Harmonizome dataset CMAP Signatures of Differentially Expressed Genes for Small Molecules
Set type: small molecule perturbation
Association: gene-small molecule associations by differential expression of gene following small molecule perturbation
Measurement: gene expression by microarray

Increased expression (98):
IQSEC2, MTERF4, MTAP, TLN2, PTPRN2, ASPSCR1, NAB2, DMBT1, PRR3, NFKBIL1, REX1BD, PIDD1, ZNF668, TMEM120B, IL17RB, PCCA, MAP3K13, FOXA2, NR4A2, HOOK1, LAT2, PLEKHF1, TRIM29, PHC1, MYRF,
ANKFY1, ALDH3B1, COL10A1, GOLGA2, SLC46A3, DOHH, PTK7, POLR1HASP, ADAMTS1, GDPD3, PSD3, PGAP1, NNMT, GNS, PPP1R15A, SHFL, LYPD3, TP53I11, NOP56, SLC4A4, MBTD1, GLG1, HCFC1R1, SNAPC4, TSPAN9,
MAP3K20, ERN2, PACS1, THBS3, TTC38, BACE1, IRGQ, USB1, TFAP2A, RHOBTB2, MYOZ3, CLDN1, SARS2, TRIM23, ARHGAP6, SLC38A7, ANOS1, FGFR1, GALNT14, TMEM242, PLEKHO1, TNFAIP3, GPR137, CACNG4, ITPKB,
PTP4A3, OAZ3, PI4K2A, RAB11FIP3, FCMR, SUGP1, CCL20, GTF2H2B, DNASE2, COBL, KAZN, MACF1, HMGN5, NMT2, ENTPD1, ZBED4, MIIP, DLG3, EIF2S2, TNFSF15, ELF3, HDGFL3, CSGALNACT1

Decreased expression (97):
ODF2, FMO4, TNRC6B, ZNF580, TKFC, ARHGAP45, LINS1, L2HGDH, PADI1, PTPN13, CDK3, CACNG1, ATG16L1, DCLRE1B, IFT54, PLCG2, TRDMT1, SCML2, SLC35H1, PIM2, IFT81, TMOD3, KIFC1, C17orf75, CBY1,
MAPK12, SIGLEC15, MGAT4A, LRRC8E, RAB20, FAM53B, SUZ12P1, MX1, ZNF276, LPAR6, ZNF180, ATG2B, ARID3B, TRAIP, SCAI, MIS18BP1, PARD6A, TUBA3D, SLC35F6, ALPK1, PDK1, GRWD1, MFGE8, ASTE1, GABPA,
SYT17, RAB8B, UNKL, SEMA4D, LMNB1, TPRA1, FLRT3, TBX19, SREK1IP1, AKR1B1, IGFLR1, RNF38, AHCTF1, IRF2BP1, KLHL36, ZNF394, TINF2, PRR14L, UBTD1, PLAC8, FBXL2, RNF121, SPEG, SNPH, USP19,
PEX26, FAAP24, SPSB1, WDR33, TAB1, GPRASP1, SAMD9, EGF, SKI, KCTD15, HOXB9, PKD1L1-AS1, SIX1, LOC730101, DNAJC28, GDAP1, NALF1, ZMAT5, NPDC1, GID4, HIRA, HOXC10
